Organism: Homo sapiens
Source: Harmonizome dataset Tahoe Therapeutics Tahoe 100M Perturbation Atlas
Set type: drug perturbation
Association: gene-drug perturbation associations by differential expression of gene following drug perturbation
Measurement: gene expression by RNA-seq

Increased expression (100):
- FN1 (fibronectin 1)
- IGFBP3 (insulin like growth factor binding protein 3)
- GAPDH (glyceraldehyde-3-phosphate dehydrogenase)
- COL6A3 (collagen type VI alpha 3 chain)
- HSPA5 (heat shock protein family A (Hsp70) member 5)
- HSP90B1 (heat shock protein 90 beta family member 1)
- CXCL8 (C-X-C motif chemokine ligand 8)
- PLOD2 (procollagen-lysine,2-oxoglutarate 5-dioxygenase 2)
- ENO1 (enolase 1)
- ITGB1 (integrin subunit beta 1)
- LDHA (lactate dehydrogenase A)
- FTH1 (ferritin heavy chain 1)
- FBN1 (fibrillin 1)
- SLC39A14 (solute carrier family 39 member 14)
- CD44 (CD44 molecule (IN blood group))
- CALR (calreticulin)
- COL1A1 (collagen type I alpha 1 chain)
- ANXA2 (annexin A2)
- MYH9 (myosin heavy chain 9)
- VCL (vinculin)
- UBC (ubiquitin C)
- SOD2 (superoxide dismutase 2)
- P4HB (prolyl 4-hydroxylase subunit beta)
- CLIC4 (CLIC family member 4)
- FNDC3B (fibronectin type III domain containing 3B)
- PKM (pyruvate kinase M1/2)
- PABPC1 (poly(A) binding protein cytoplasmic 1)
- LAMC1 (laminin subunit gamma 1)
- CANX (calnexin)
- AHNAK (AHNAK nucleoprotein)
- SPOCK1 (SPARC (osteonectin), cwcv and kazal like domains proteoglycan 1)
- YWHAZ (tyrosine 3-monooxygenase/tryptophan 5-monooxygenase activation protein zeta)
- RIGI (RNA sensor RIG-I)
- PARP14 (poly(ADP-ribose) polymerase family member 14)
- UBR5 (ubiquitin protein ligase E3 component n-recognin 5)
- STAT1 (signal transducer and activator of transcription 1)
- ECE1 (endothelin converting enzyme 1)
- PDLIM5 (PDZ and LIM domain 5)
- CADM1 (cell adhesion molecule 1)
- SP100 (SP100 nuclear body protein)
- ALCAM (activated leukocyte cell adhesion molecule)
- LOC112694756 (uncharaterized LOC112694756)
- VCAN (versican)
- PLEC (plectin)
- IQGAP1 (IQ motif containing GTPase activating protein 1)
- POSTN (periostin)
- ASPH (aspartate beta-hydroxylase)
- GNB1 (G protein subunit beta 1)
- EDIL3 (EGF like and discoidin domains 3)
- PSD3 (pleckstrin and Sec7 domain containing 3)
- ARRDC3 (arrestin domain containing 3)
- SAMD9 (sterile alpha motif domain containing 9)
- DCBLD2 (discoidin, CUB and LCCL domain containing 2)
- LTBP1 (latent transforming growth factor beta binding protein 1)
- LOXL2 (lysyl oxidase like 2)
- HILPDA (hypoxia inducible lipid droplet associated)
- IL6ST (interleukin 6 cytokine family signal transducer)
- QKI (QKI, KH domain containing RNA binding)
- SPTBN1 (spectrin beta, non-erythrocytic 1)
- JUN (Jun proto-oncogene, AP-1 transcription factor subunit)
- ANXA5 (annexin A5)
- YWHAQ (tyrosine 3-monooxygenase/tryptophan 5-monooxygenase activation protein theta)
- PDIA6 (protein disulfide isomerase family A member 6)
- PDIA3 (protein disulfide isomerase family A member 3)
- PGK1 (phosphoglycerate kinase 1)
- SQSTM1 (sequestosome 1)
- TAPBP (TAP binding protein)
- TSC22D2 (TSC22 domain family member 2)
- HDLBP (high density lipoprotein binding protein)
- ERO1A (endoplasmic reticulum oxidoreductase 1 alpha)
- EGFR (epidermal growth factor receptor)
- EEF2 (eukaryotic translation elongation factor 2)
- HLA-A (major histocompatibility complex, class I, A)
- TAX1BP1 (Tax1 binding protein 1)
- MAP1B (microtubule associated protein 1B)
- RYBP (RING1 and YY1 binding protein)
- EIF2AK2 (eukaryotic translation initiation factor 2 alpha kinase 2)
- CALU (calumenin)
- HYOU1 (hypoxia up-regulated 1)
- COL4A1 (collagen type IV alpha 1 chain)
- ZNF644 (zinc finger protein 644)
- KLF7 (KLF transcription factor 7)
- MYOF (myoferlin)
- COL7A1 (collagen type VII alpha 1 chain)
- MYO10 (myosin X)
- SULF1 (sulfatase 1)
- PFKFB4 (6-phosphofructo-2-kinase/fructose-2,6-biphosphatase 4)
- ICAM1 (intercellular adhesion molecule 1)
- BNIP3L (BCL2 interacting protein 3 like)
- PIEZO2 (piezo type mechanosensitive ion channel component 2)
- PSMD2 (proteasome 26S subunit ubiquitin receptor, non-ATPase 2)
- ABL2 (ABL proto-oncogene 2, non-receptor tyrosine kinase)
- CTNNA1 (catenin alpha 1)
- EGR1 (early growth response 1)
- HDAC9 (histone deacetylase 9)
- SCD (stearoyl-CoA desaturase)
- NKAIN3 (sodium/potassium transporting ATPase interacting 3)
- IMMP2L (inner mitochondrial membrane peptidase subunit 2)
- MSN (moesin)
- BSG (basigin (Ok blood group))

Decreased expression (100):
MT2A, TMSB10, STC1, RPS6, PTMA, RPS3, ITGA2, RPL37A, RPL26, RPS8, RPS12, TGFBI, RPL36, RPS19, GOLGA4, TPT1, RPL18, FTL, UQCRB, SPARC, RPS2, SERPINE1, WSB1, RPL23, SQLE,
RPS25, RPL17-C18orf32, RPL12, EIF1, MYO9B, HNRNPH1, HMGA2, CALM1, RPS16, RPLP2, RPL32, TIMP1, UBR2, RPL19, TM4SF1, NPM1, PRRC2C, TMEM165, SLC25A37, VIM, PTK2, S100A6, ADAMTS6, RPL31, LIMS1,
TAF1D, ANKRD11, RPL11, RPL35A, TNPO1, ANKRD17, DOCK5, IER3, RPL5, MMAB, RPL37, SERPINE2, SBF2, RPLP1, RBM39, RPL9, NAV2, RPL7, RPS11, MTDH, LUC7L3, OGA, BIRC6, RBM25, EIF4G3,
TMSB4X, AP3B1, RPL36A, RPL35, ZCCHC7, RPL27, FAF1, EFNA5, TPR, CMIP, ANO10, TMEM158, ATP5F1E, CAVIN1, FMNL2, RPS17, ANKRD12, NAP1L1, SKIC3, GGNBP2, RPS27A, ARID4B, CLMP, IGFBP7, SIPA1L3

Gene set: Omeprazole_HS-578T
Omeprazole perturbation in HS-578T cell line (Tahoe Therapeutics)
